# Capmatinib_NCI-H460

Organism: Homo sapiens
Source: Harmonizome dataset Tahoe Therapeutics Tahoe 100M Perturbation Atlas
Set type: drug perturbation
Association: gene-drug perturbation associations by differential expression of gene following drug perturbation
Measurement: gene expression by RNA-seq

Capmatinib perturbation in NCI-H460 cell line (Tahoe Therapeutics)

Increased expression (100):
HERC4, MAP7, SMAD2, AUTS2, CD55, INTS6, XYLT1, SMOC1, AGTPBP1, FNDC3A, EXT1, WARS1, FNIP1, ZSWIM6, CHL1, LSAMP, OXSR1, FMNL2, PRELID2, TENM2, PDE3A, AEBP2, DHRSX, NBEAL1, GBE1,
CREB3L2, TNFAIP3, DST, RABGEF1, OGDH, PM20D1, SQSTM1, ATP2B1, SVIL, CTBP2, FAM107B, ABL2, PCDH15, DENND1A, RASAL2, SEPTIN9, CUX1, NFAT5, DLGAP4, RPS4X, TOB1, CLIP1, CTIF, NR3C1, C9orf153,
ZMIZ1, P3H2, HDAC4, NTN4, NEDD4L, ATP9B, ARIH1, RPS12, TTC28, NFX1, STAT3, GPC5, TENM3, PCDH7, AKAP13, PMEPA1, MYPN, GFPT2, DPP10, HDAC9, OLFML2A, MAF, NRXN3, BMP6, CRTC3,
ENO2, MACF1, GLRX, RSAD2, ATP1B3, AADAC, RAB31, LYST, PTPRM, ASCC3, CCL5, HIVEP2, KLF3, SLC9A1, NCOR2, SFTPA2, DNER, MYO10, ARHGEF10, EPC2, FOXK1, CAMTA1, NT5C2, PDLIM5, PRR5L

Decreased expression (100):
- EFNA5 (ephrin A5)
- NAMPT (nicotinamide phosphoribosyltransferase)
- ASPH (aspartate beta-hydroxylase)
- CDH11 (cadherin 11)
- GAPDH (glyceraldehyde-3-phosphate dehydrogenase)
- PDE4D (phosphodiesterase 4D)
- TXNRD1 (thioredoxin reductase 1)
- GDA (guanine deaminase)
- HSPA5 (heat shock protein family A (Hsp70) member 5)
- NRCAM (neuronal cell adhesion molecule)
- FN1 (fibronectin 1)
- TFPI2 (tissue factor pathway inhibitor 2)
- PSD3 (pleckstrin and Sec7 domain containing 3)
- CXCL8 (C-X-C motif chemokine ligand 8)
- EPB41L3 (erythrocyte membrane protein band 4.1 like 3)
- SEMA3A (semaphorin 3A)
- NALF1 (NALCN channel auxiliary factor 1)
- TM4SF1 (transmembrane 4 L six family member 1)
- TRIO (trio Rho guanine nucleotide exchange factor)
- LIMCH1 (LIM and calponin homology domains 1)
- TMSB10 (thymosin beta 10)
- CYP1B1 (cytochrome P450 family 1 subfamily B member 1)
- NEK7 (NIMA related kinase 7)
- PGK1 (phosphoglycerate kinase 1)
- SPOCK1 (SPARC (osteonectin), cwcv and kazal like domains proteoglycan 1)
- RTN4 (reticulon 4)
- DOCK4 (dedicator of cytokinesis 4)
- GRAMD1B (GRAM domain containing 1B)
- MDM2 (MDM2 proto-oncogene)
- HSPD1 (heat shock protein family D (Hsp60) member 1)
- RASSF8 (Ras association domain family member 8)
- HSP90AB1 (heat shock protein 90 alpha family class B member 1)
- ADAMTS6 (ADAM metallopeptidase with thrombospondin type 1 motif 6)
- SLC7A11 (solute carrier family 7 member 11)
- NPAS2 (neuronal PAS domain protein 2)
- PCBP3 (poly(rC) binding protein 3)
- SMYD3 (SET and MYND domain containing 3)
- RBM39 (RNA binding motif protein 39)
- CTSC (cathepsin C)
- CENPF (centromere protein F)
- NUCKS1 (nuclear casein kinase and cyclin dependent kinase substrate 1)
- OGA (O-GlcNAcase)
- TNPO1 (transportin 1)
- SLC39A8 (solute carrier family 39 member 8)
- PTPN12 (protein tyrosine phosphatase non-receptor type 12)
- MYOF (myoferlin)
- FNDC3B (fibronectin type III domain containing 3B)
- DCBLD2 (discoidin, CUB and LCCL domain containing 2)
- HNRNPA2B1 (heterogeneous nuclear ribonucleoprotein A2/B1)
- TFPI (tissue factor pathway inhibitor)
- PABPC1 (poly(A) binding protein cytoplasmic 1)
- SLC7A2 (solute carrier family 7 member 2)
- MFF (mitochondrial fission factor)
- HSP90B1 (heat shock protein 90 beta family member 1)
- ELL2 (elongation factor for RNA polymerase II 2)
- COL5A2 (collagen type V alpha 2 chain)
- PTMA (prothymosin alpha)
- SERPINE2 (serpin family E member 2)
- PLCB1 (phospholipase C beta 1)
- FTL (ferritin light chain)
- ITGB1 (integrin subunit beta 1)
- TOP2A (DNA topoisomerase II alpha)
- TGFBI (transforming growth factor beta induced)
- SRGN (serglycin)
- POLR2A (RNA polymerase II subunit A)
- PDE10A (phosphodiesterase 10A)
- AKR1C1 (aldo-keto reductase family 1 member C1)
- EIF4A1 (eukaryotic translation initiation factor 4A1)
- EIF1 (eukaryotic translation initiation factor 1)
- SERPINB2 (serpin family B member 2)
- NAP1L1 (nucleosome assembly protein 1 like 1)
- PJA2 (praja ring finger ubiquitin ligase 2)
- MAML3 (mastermind like transcriptional coactivator 3)
- GPRC5A (G protein-coupled receptor class C group 5 member A)
- PTGR1 (prostaglandin reductase 1)
- CSGALNACT1 (chondroitin sulfate N-acetylgalactosaminyltransferase 1)
- MAP3K2 (mitogen-activated protein kinase kinase kinase 2)
- GNAS (GNAS complex locus)
- AGFG1 (ArfGAP with FG repeats 1)
- GLIS3 (GLIS family zinc finger 3)
- RTN1 (reticulon 1)
- ASPM (assembly factor for spindle microtubules)
- NPM1 (nucleophosmin 1)
- DDX5 (DEAD-box helicase 5)
- TMX4 (thioredoxin related transmembrane protein 4)
- CD109 (CD109 molecule)
- SLC2A13 (solute carrier family 2 member 13)
- RGS2 (regulator of G protein signaling 2)
- BRWD3 (bromodomain and WD repeat domain containing 3)
- NCOA7 (nuclear receptor coactivator 7)
- TBC1D8 (TBC1 domain family member 8)
- ANKRD28 (ankyrin repeat domain 28)
- COL4A5 (collagen type IV alpha 5 chain)
- CNOT2 (CCR4-NOT transcription complex subunit 2)
- TAF1D (TATA-box binding protein associated factor, RNA polymerase I subunit D)
- CRIM1 (cysteine rich transmembrane BMP regulator 1)
- MKI67 (marker of proliferation Ki-67)
- AKT3 (AKT serine/threonine kinase 3)
- ATP5F1B (ATP synthase F1 subunit beta)
- ABCC2 (ATP binding cassette subfamily C member 2)
